Organism: Homo sapiens
Source: Enrichr library LINCS L1000 Chem Pert
Set type: genes differentially expressed after treatment with a drug or compound
Resource: https://clue.io/

Up-regulated or higher (67):
AAGAB, AAK1, ABI2, ALPG, ANXA2P2, AP3S2, APOE, ARID4B, ARIH2, ATP6V0A1, ATP9A, ATXN10, BCL10, BEST2, C5, CDK10, CDK13, CGREF1, CLCNKB, CLIP1, COCH, COMMD4, CRTC3, CRY2, CRYGA,
CRYGB, CYBB, DEFB1, DENR, DICER1, DVL1, EPOR, ERAP1, ESR1, FAM184A, FBXL12, GOLGA2, GP2, HEMK1, HMBS, HUS1, IGF1R, INO80B, INTS9, ITPKA, KBTBD11, KIF5C, LDLRAP1, LOC145678, LSM14A,
MARS1, MELK, MVB12B, NCR1, NRG1, OSBPL7, PITX3, POLR2I, PRKAG2, PTMA, RRP1B, SIGLEC8, SOS2, SPICE1, TMEM38B, UNC93B1, ZNF768

Down-regulated or lower (62):
ABCD1, ADRB1, ALDH6A1, ALG6, ARMC9, ARRB2, ASAP3, ATP6V1D, ATP8B4, C11orf71, C6orf62, CCDC59, CCDC92, CCL4, CEBPE, CFAP298, CHD3, COMT, COPB2, CUL1, DAXX, DCAF6, DLD, DSP, ELK4,
EMC8, EPB41L1, FAM234B, FH, FPGS, HADHB, HLA-DRA, IDS, IFNA2, IMPG2, KCNN2, NCK2, NPRL3, PARP2, PDE4DIP, PIP4K2B, PNLIPRP2, PRCP, PTPRC, PTPRK, PVR, RAI14, STMN1, TBP, TERF2IP,
TSPAN4, WASF3, ZNF783, ZNF787, ZNF79, ZNHIT2, ZNHIT3, ZNHIT6, ZSCAN12, ZSCAN16, ZYX, ZZEF1

Set: CPC006 SKLU1 6H-sid 26681509-88.8
